# NFIB

Organism: Homo sapiens
Source: Harmonizome dataset CM4AI KOLF21J CRISPRi Gene Perturbation Atlas
Set type: gene perturbation
Association: gene-gene perturbation associations by differential expression of gene A following perturbation of gene B
Measurement: gene expression by RNA-seq

nuclear factor I/B.  (NCBI Entrez Gene Database, 4781)

Increased expression (228):
ITGA8, ITGB3, KLB, CH25H, LHX1, KLK7, RGS11, AKR1D1, OR8H2, DUXA, WNK4, GPR12, AGPAT3, LONRF3, IL32, ANGPTL3, MIA, BIN2, ERAS, PCDHAC1, MMP28, DPF3, NCKAP1L, FRMD7, ABCA4,
MFAP5, CXCL1, CIROZ, GDA, SERPINA10, SIX1, NR1H4, SERPINA11, SIX6, SELPLG, MYBPHL, OR5B12, CSRP3, TIFAB, SLC46A3, MC4R, TLE7, TRIM74, PTGFR, ADAMTSL2, SNPH, ZNF558, ZNF705D, UBA7, KCNE1,
SLC30A2, UCN2, ASB18, DNASE1L2, EPPIN, OSGIN1, C8orf48, SLC25A45, SLC25A41, OR2AG1, GJB5, PAX5, HES3, TAS2R3, SPMIP11, SPATS1, HAO2, TAS2R60, IFIT1B, ACSL6, MYEOV, HTR3E, ABCA9, SYT15, ERVW-1,
SEPTIN14, PHF24, SPATA31H1, C17orf113, SMIM35, PEAK3, DEFB131B, DYNLT4, SPATA46, DERPC, VSIR, LTK, GPR83, CYP3A4, PCDHB13, TLE6, PTPRQ, KLHL33, PCDHA3, ACTL10, COX7A1, ACTRT1, CACNA1S, NHLRC4, GDF10,
PABPC1L2B, RBM44, CACNG2, CASP10, CCR4, GJD2, CREB3L3, CFAP45, TBX5, FAM3D, ACVRL1, ZNF703, EPO, ADAM2, POTEJ, CGB7, NUPR1, ISL2, CYP2C19, LAMP3, IL1A, PRTN3, NNMT, PSMA8, TEX36,
COX6A2, POU2AF1, TREH, GAGE10, GP1BB, POF1B, EFCAB3, DQX1, LYL1, CPSF4L, RNASE11, ZMYND15, INHA, ANKRD62, IL12A, FZD1, ADRA1A, PLA1A, OR10G3, C11orf42, TTC29, NWD2, GAD2, IL18R1, NMUR1,
TNFSF9, GALR3, SMPD1, SLC39A12, SLC37A2, ITGAX, PNOC, SPAG6, FAIM2, IGIP, ATP6V1C1, LENEP, HTR1B, SLC38A8, TRMT10A, NEUROD2, KLRK1, BCL2L15, ZC2HC1B, RASGRF1, CCDC87, MYADML2, LANCL3, DROSHA, TNS4,
CFAP65, MYLK4, DDIAS, RNF19A, CLTC, BCLAF1, FBXL7, DCAF16, KPNA1, VAMP8, VTCN1, ADI1, NOSTRIN, CYP4V2, RBM38, CBFA2T2, RGN, FOXP3, GTF3C4, RENBP, PYCR2, PDLIM1, TRPC5, NLRC3, COL9A1,
B3GNT9, MMADHC, ZNF429, FAAH2, LRFN5, GPHN, LMTK1, EPHA1, TBCB, FHOD3, MRPL46, KLHDC10, MAP7, RAMP3, TET1, CREB3L1, ISOC2, NR2E3, SLC47A1, ACVR1C, PIP5K1A, ATF3, KTN1, C6orf89, CHL1,
HBP1, EPHA3, UFSP2

Decreased expression (99):
LAG3 GHRHR KRT7 OR2F1 ZNF106 FUT1 SH2D6 SLC4A9 MUC6 APOH SLC23A3 MYO16 CHD5 GRIN2C SYCE3 DPPA3 PARP15 RLN1 CRX SLC23A1 ZSWIM3 NACA2 MAP1A C10orf105 TMEM238L
MINAR1 LOC112694756 ODAD1 SPATA22 TEP1 ALDH3B1 CIMIP7 CSTA CCDC121 C3orf49 S100A14 GOLGA8H CDHR3 ITM2C PSMD2 RUNDC3B SLC7A10 TMT1B ZFP2 ADAMTS5 SNRPB PLPPR1 HDAC8 ASMTL SLC6A11
DHRS2 NTMT2 RIPOR2 RHPN2 LPIN3 GADD45B CRYAB DEDD IGDCC4 ANXA2 NFIA EYA4 SAXO4 NBPF26 TCP10L BCAN ALDH1A2 H2BC8 TBCD PPA1 ABCB8 GJA1 GSTM2 KIAA0319 WDR77
PANK1 CA5B ANTKMT CALCB REXO4 AKAP8L SFI1 CILK1 CIMAP3 GALNT2 PTPRD EGLN3 CENPU WBP4 POLE2 IDUA CCDC68 NACAD OR2H2 ARHGAP9 FNDC5 FGF23 ALG13 SHROOM3
